Gene list: mitomycin
Species: Homo sapiens
Database: Harmonizome dataset LINCS L1000 CMAP Chemical Perturbation Consensus Signatures
Set type: small molecule perturbation
Association: gene-small molecule associations by differential expression of gene following small molecule perturbation
Measurement: gene expression by L1000 assay

Increased expression (2):
SESN1 PMAIP1

Decreased expression (5):
- E2F2 (E2F transcription factor 2)
- TPX2 (TPX2 microtubule nucleation factor)
- PLK1 (polo like kinase 1)
- CENPF (centromere protein F)
- GRB10 (growth factor receptor bound protein 10)
